Organism: Homo sapiens
Source: Enrichr library Old CMAP
Set type: genes differentially expressed after treatment with a drug or compound
Resource: http://www.broadinstitute.org/cmap/

Up-regulated or higher (100):
- SEPTIN10
- SEPTIN9
- ABCB4 (ATP binding cassette subfamily B member 4)
- ACOX3 (acyl-CoA oxidase 3, pristanoyl)
- ADAM23 (ADAM metallopeptidase domain 23)
- ALDOB (aldolase, fructose-bisphosphate B)
- ARHGAP44 (Rho GTPase activating protein 44)
- ARHGEF9 (Cdc42 guanine nucleotide exchange factor 9)
- ATG3 (autophagy related 3)
- ATP1B1 (ATPase Na+/K+ transporting subunit beta 1)
- AXIN1 (axin 1)
- BMP7 (bone morphogenetic protein 7)
- C22orf46P (chromosome 22 open reading frame 46, pseudogene)
- CASP9 (caspase 9)
- CDA (cytidine deaminase)
- CDV3 (CDV3 homolog)
- CENPA (centromere protein A)
- CLGN (calmegin)
- COPS8 (COP9 signalosome subunit 8)
- CRB1 (crumbs cell polarity complex component 1)
- CREBZF (CREB/ATF bZIP transcription factor)
- CWF19L1 (CWF19 like cell cycle control factor 1)
- CYP3A4 (cytochrome P450 family 3 subfamily A member 4)
- DBP (D-box binding PAR bZIP transcription factor)
- DMAC2L (distal membrane arm assembly component 2 like)
- DNAJA4 (DnaJ heat shock protein family (Hsp40) member A4)
- EFNB2 (ephrin B2)
- FJX1 (four-jointed box kinase 1)
- FKBPL (FKBP prolyl isomerase like)
- GABRB2 (gamma-aminobutyric acid type A receptor subunit beta2)
- GLIPR1 (GLI pathogenesis related 1)
- GNG4 (G protein subunit gamma 4)
- GPR85 (G protein-coupled receptor 85)
- GSK3A (glycogen synthase kinase 3 alpha)
- GTSE1 (G2 and S-phase expressed 1)
- HIF1AN (hypoxia inducible factor 1 subunit alpha inhibitor)
- HPS1 (HPS1 biogenesis of lysosomal organelles complex 3 subunit 1)
- IFT70A (intraflagellar transport 70A)
- IL22 (interleukin 22)
- IMPDH1 (inosine monophosphate dehydrogenase 1)
- JPT2 (Jupiter microtubule associated homolog 2)
- KCTD2 (potassium channel tetramerization domain containing 2)
- KPNA6 (karyopherin subunit alpha 6)
- LILRB3 (leukocyte immunoglobulin like receptor B3)
- MANSC1 (MANSC domain containing 1)
- MAP4 (microtubule associated protein 4)
- MAPK14 (mitogen-activated protein kinase 14)
- MAST2 (microtubule associated serine/threonine kinase 2)
- MLH3 (mutL homolog 3)
- MVK (mevalonate kinase)
- MX1 (MX dynamin like GTPase 1)
- MYO1E (myosin IE)
- NCAM1 (neural cell adhesion molecule 1)
- NCS1 (neuronal calcium sensor 1)
- NDRG3 (NDRG family member 3)
- NFYA (nuclear transcription factor Y subunit alpha)
- NSD3 (nuclear receptor binding SET domain protein 3)
- NTF3 (neurotrophin 3)
- PATZ1 (POZ/BTB and AT hook containing zinc finger 1)
- PLCG1 (phospholipase C gamma 1)
- PLK4 (polo like kinase 4)
- POLL (DNA polymerase lambda)
- PTAFR (platelet activating factor receptor)
- PTPN11 (protein tyrosine phosphatase non-receptor type 11)
- QTRT1 (queuine tRNA-ribosyltransferase catalytic subunit 1)
- RASAL1 (RAS protein activator like 1)
- RBKS (ribokinase)
- RNGTT (RNA guanylyltransferase and 5'-phosphatase)
- RTL10 (retrotransposon Gag like 10)
- RWDD2A (RWD domain containing 2A)
- SAPCD1 (suppressor APC domain containing 1)
- SCAMP1 (secretory carrier membrane protein 1)
- SELPLG (selectin P ligand)
- SENP5 (SUMO specific peptidase 5)
- SERGEF (secretion regulating guanine nucleotide exchange factor)
- SFI1 (SFI1 centrin binding protein)
- SGSM3 (small G protein signaling modulator 3)
- SIDT2 (SID1 transmembrane family member 2)
- SIN3B (SIN3 transcription regulator family member B)
- SIRT6 (sirtuin 6)
- SLC27A5 (solute carrier family 27 member 5)
- SLC8B1 (solute carrier family 8 member B1)
- SMUG1 (single-strand-selective monofunctional uracil-DNA glycosylase 1)
- SPN (sialophorin)
- SRD5A1 (steroid 5 alpha-reductase 1)
- STX16 (syntaxin 16)
- SYN2 (synapsin II)
- TCN1 (transcobalamin 1)
- TCP11L1 (t-complex 11 like 1)
- TDRD3 (tudor domain containing 3)
- TEDC2 (tubulin epsilon and delta complex 2)
- TEX261 (testis expressed 261)
- TM2D1 (TM2 domain containing 1)
- TNS1 (tensin 1)
- TRA (T cell receptor alpha locus)
- TRPV1 (transient receptor potential cation channel subfamily V member 1)
- TSC22D3 (TSC22 domain family member 3)
- ZBTB44 (zinc finger and BTB domain containing 44)
- ZNF287 (zinc finger protein 287)
- ZNF37BP (zinc finger protein 37B, pseudogene)

Down-regulated or lower (100):
ACTR3B, ACYP2, ANKRD55, AP4M1, ARMC6, ASAP1-IT1, ATG2A, BTBD18, CDIP1, CHST2, CLSPN, COL9A2, COPS7B, CWC25, DCLRE1B, DDX43, DNAL4, DUSP2, DYNC2I1, DYRK3, ECI2, EDC3, EDC4, ELP6, EMD,
EPHX1, ERAP2, ERCC2, FAM114A1, FAM174C, FAM184A, GEMIN8, GRAMD1B, GSTZ1, GTF2H2B, GTF2IRD1, H2AC25, HIVEP2, HYAL3, KAT2A, KPTN, LAGE3, LOC100288387, LOC171220, LOC285830, LRRK1, MLC1, MOGS, MUL1, MUM1,
MYL5, NABP2, NFIC, NOL12, NPDC1, NSD1, NUDT1, OCEL1, PARPBP, PIM1, PNKP, POLR3D, PPDPF, PTPN4, RHBDF2, RNF126P1, RPAP1, RTL8C, SGTA, SLC25A10, SLC4A2, SLC9A1, SMA4, SMPD2, SNX15,
SPATA2L, STX17, STX1A, SYNJ2BP, TAF1A, TCTN2, TGFBRAP1, TGM5, TMEM184B, TMEM187, TNNT1, TRAFD1, TRIM5, TTC33, UPP1, VASH1, ZC2HC1A, ZNF35, ZNF350, ZNF557, ZNF571, ZNF574, ZNF629, ZNF701, ZSCAN16

Set: levothyroxine sodium-1312
